Gene set: Erythromycin_SW 900
Species: Homo sapiens
Database: Harmonizome dataset Tahoe Therapeutics Tahoe 100M Perturbation Atlas
Description: Erythromycin perturbation in SW 900 cell line (Tahoe Therapeutics)
Set type: drug perturbation
Association: gene-drug perturbation associations by differential expression of gene following drug perturbation
Measurement: gene expression by RNA-seq

Increased expression (100):
GAPDH, FTH1, MT2A, HIF1A, CYP1B1, PRRC2C, PTGS2, RPS6, OSMR, CAB39, B4GALT5, SMOX, ITGA2, NRIP1, RPS27, GCC2, CD44, EREG, RPL26, PELO, SOS1, RPL12, CDCP1, TFPI, ETV6,
SYNJ2, MKI67, CENPF, SPRED1, HDGF, CIRSR, NRP1, TXNRD1, RPS12, UGCG, ZFR, AVL9, FAF2, MAP3K5, ARHGEF12, ARID5B, AKAP9, SMURF2, UQCRB, MAP3K9, FMN1, HS2ST1, TMEM156, RNF24, NAMPT,
MGST1, TMCO1, RPL9, RUNX2, RBM25, RPL36, RPL18, CTNND1, OGA, RPLP0, MNAT1, GPAT3, PLAUR, TOP2A, TPI1, MCFD2, FTL, TXNIP, ATP2B4, TGFBR2, CCNJL, FBXL5, FOXP1, RPLP1, PNISR,
VPS54, RACK1, ITGB5, TBK1, KLHL5, RHOBTB3, CD58, EIF2AK1, ELF2, SRP9, RPS2, DOCK5, SH3BP4, SMIM14, CAPZA1, SLC44A1, RPL28, RPL17-C18orf32, PLPP6, ARID2, ZMYND8, CKAP2, S100A6, RPLP2, RTN4

Decreased expression (100):
- FN1 (fibronectin 1)
- NRG1 (neuregulin 1)
- NDRG1 (N-myc downstream regulated 1)
- HMGA2 (high mobility group AT-hook 2)
- HSP90B1 (heat shock protein 90 beta family member 1)
- TRIO (trio Rho guanine nucleotide exchange factor)
- HSPA5 (heat shock protein family A (Hsp70) member 5)
- KCNMA1 (potassium calcium-activated channel subfamily M alpha 1)
- GBE1 (1,4-alpha-glucan branching enzyme 1)
- GRB10 (growth factor receptor bound protein 10)
- SLC5A3 (solute carrier family 5 member 3)
- P4HB (prolyl 4-hydroxylase subunit beta)
- CANX (calnexin)
- ZSWIM6 (zinc finger SWIM-type containing 6)
- MRPS6 (mitochondrial ribosomal protein S6)
- LIMCH1 (LIM and calponin homology domains 1)
- STC2 (stanniocalcin 2)
- INTS6 (integrator complex subunit 6)
- ABL2 (ABL proto-oncogene 2, non-receptor tyrosine kinase)
- EFNA5 (ephrin A5)
- ERRFI1 (ERBB receptor feedback inhibitor 1)
- CTBP2 (C-terminal binding protein 2)
- SLC2A3 (solute carrier family 2 member 3)
- CADM1 (cell adhesion molecule 1)
- SQSTM1 (sequestosome 1)
- AEBP2 (AE binding protein 2)
- VCL (vinculin)
- RAI14 (retinoic acid induced 14)
- RABGEF1 (RAB guanine nucleotide exchange factor 1)
- PLOD2 (procollagen-lysine,2-oxoglutarate 5-dioxygenase 2)
- MCL1 (MCL1 apoptosis regulator, BCL2 family member)
- SLC35F3 (solute carrier family 35 member F3)
- FLNB (filamin B)
- FOSB (FosB proto-oncogene, AP-1 transcription factor subunit)
- APLP2 (amyloid beta precursor like protein 2)
- LOXL2 (lysyl oxidase like 2)
- ACTG1 (actin gamma 1)
- RBPJ (recombination signal binding protein for immunoglobulin kappa J region)
- ARHGAP35 (Rho GTPase activating protein 35)
- PLIN2 (perilipin 2)
- POTEF (POTE ankyrin domain family member F)
- SYT1 (synaptotagmin 1)
- ATP2B1 (ATPase plasma membrane Ca2+ transporting 1)
- SOD2 (superoxide dismutase 2)
- APBB2 (amyloid beta precursor protein binding family B member 2)
- ERO1B (endoplasmic reticulum oxidoreductase 1 beta)
- HNRNPU (heterogeneous nuclear ribonucleoprotein U)
- AGAP1 (ArfGAP with GTPase domain, ankyrin repeat and PH domain 1)
- SPDYA (speedy/RINGO cell cycle regulator family member A)
- CDH11 (cadherin 11)
- MYOF (myoferlin)
- RASAL2 (RAS protein activator like 2)
- LRRC23 (leucine rich repeat containing 23)
- LMNA (lamin A/C)
- PRKCA (protein kinase C alpha)
- CXCL8 (C-X-C motif chemokine ligand 8)
- GPC6 (glypican 6)
- PDLIM5 (PDZ and LIM domain 5)
- ASPH (aspartate beta-hydroxylase)
- HIVEP2 (HIVEP zinc finger 2)
- TUFT1 (tuftelin 1)
- HNRNPA2B1 (heterogeneous nuclear ribonucleoprotein A2/B1)
- SPAG9 (sperm associated antigen 9)
- MGAT5 (alpha-1,6-mannosylglycoprotein 6-beta-N-acetylglucosaminyltransferase)
- GFPT1 (glutamine--fructose-6-phosphate transaminase 1)
- ERO1A (endoplasmic reticulum oxidoreductase 1 alpha)
- SHC3 (SHC adaptor protein 3)
- FMNL2 (formin like 2)
- FOS (Fos proto-oncogene, AP-1 transcription factor subunit)
- YWHAZ (tyrosine 3-monooxygenase/tryptophan 5-monooxygenase activation protein zeta)
- PALLD (palladin, cytoskeletal associated protein)
- TNS3 (tensin 3)
- HSP90AA1 (heat shock protein 90 alpha family class A member 1)
- HDLBP (high density lipoprotein binding protein)
- TBC1D8 (TBC1 domain family member 8)
- PTK2 (protein tyrosine kinase 2)
- ENO2 (enolase 2)
- IFRD1 (interferon related developmental regulator 1)
- ENO1 (enolase 1)
- SFTPA2 (surfactant protein A2)
- MBNL1 (muscleblind like splicing regulator 1)
- ADIPOR2 (adiponectin receptor 2)
- HILPDA (hypoxia inducible lipid droplet associated)
- KCNQ5 (potassium voltage-gated channel subfamily Q member 5)
- SOX5 (SRY-box transcription factor 5)
- TBC1D22A (TBC1 domain family member 22A)
- RYBP (RING1 and YY1 binding protein)
- SPTBN1 (spectrin beta, non-erythrocytic 1)
- CD109 (CD109 molecule)
- AGO2 (argonaute RISC catalytic component 2)
- GLUL (glutamate-ammonia ligase)
- HELZ (helicase with zinc finger)
- RAD51B (RAD51 paralog B)
- RUNX1 (RUNX family transcription factor 1)
- BICD1 (BICD cargo adaptor 1)
- EMP1 (epithelial membrane protein 1)
- SCD (stearoyl-CoA desaturase)
- PDE4D (phosphodiesterase 4D)
- RNF213 (ring finger protein 213)
- COPA (coat protein complex I subunit alpha)
